Organism: Rattus norvegicus
Source: Enrichr library DrugMatrix
Set type: genes differentially expressed in rat or human cells and tissues after a compound
Resource: https://ntp.niehs.nih.gov/drugmatrix/

Up-regulated or higher (305):
Cpn1, Cyp3a18, Daam1, Mmp2, Clcn1, Mrps24, Slc46a1, Kansl1l, Selenbp1, Abhd14b, Htra1, Alb, Phb2, Dcxr, Mbl1, Cox14, Glod5, Tmed7, Bcas2, Nedd8, Pabir1, Pemt, Eif2s2, Npc2, Atp6v0b,
Mgat1, Ugdh, Creg1, Nptxr, Cideb, Pigr, Kmt2b, Uqcc2, Acadvl, Btf3, Txn1, Ssr2, Lrp11, Serpina3n, Zfyve21, Pklr, Babam2, Ube2b, Abcb11, Eif5, Mrps16, Ppp1ca, Isca2, Lrp1, Ip6k2,
Tacr1, Icam1, Cyp2c22, Mdh2, Snw1, Sub1, Cdkn1a, Wbp2, Gda, Slc38a3, Tsku, Grhpr, Dhrs1, Rab11b, Ca3, Baat, Ccs, Sec22b, Comt, Agxt2, Cept1, Eif4a1, Asgr2, Nedd4, Pnrc2,
Taldo1, Grpel1, Psmd9, Gadd45gip1, Nlgn2, Selenof, RGD1561181, Plg, Sert1, Pcmtd2, Macrod1, Slc40a1, Ibsp, Hprt1, Psmb10, Tmt1a, Banf1, Msrb1, Cela1, Stmp1, Fkbp1a, Mgat3, Itih4, Eif2s1, Ddc,
Akr1d1, Larp7, Tarbp2, Stbd1, Higd2a, Ndufb11, Cisd1, Farsb, Fcf1, Lamp1, Cyb5a, Stac3, Tnf, Rnf8, Psmd3, Pdia5, Cdc50a, Pkdcc, Tuba1b, Aadac, Plpp3, Nnt, Acadm, Ncln, Bmal1,
Cops4, Akr1a1, Rnf128, Ppa1, Mrpl16, Sec11a, Rdh11, Ube2l6, Gck, Chst10, Hmga2, RGD1563521, Mgst1, Smad5, Apoc1, Hhex, Vps51, Gjb1, Abcc2, Yipf1, Gdi2, Ubl4a, Sult1e1, Popdc2, Psmb7,
Plekhf1, Inmt, Acaa2, Lurap1l, Ttn, Map2k5, Fcna, Chd4, Adamts1, Cyp2c11, Ndufa5, Ypel3, Gldc, Tprg1l, Clpx, Hsd3b7, Arf4, Smagp, Rpl18, Prdx4, Mcee, Tob2, Pbld1, Mag, Tmem256,
Scn4a, Papss2, Cops9, Rarres2, Kti12, Cnga3, Depp1, Scp2, Mbd3, Cth, Gc, Adipor2, Snx3, Proc, Nr3c1, Polr2c, Mrps5, Psmd6, Nfe2l2, Clu, Wfdc2, Atp5mc1, Acad8, Tyrobp, Actl6a,
Rab38, Mrpl15, Dram2, Rps10, Atp5f1d, LOC120101643, Tspan12, Psme1, Orm1, RT1-Da, Trap1, Rpl12, Mat1a, Tjp1, Apoa5, Nrep, Agl, Cox19, Csrp1, Pnrc1, Capn15, Cd302, Sft2d1, Mtch2, Rmnd5a,
Fabp7, Sar1b, LOC302085, Guk1, Araf, Hao2, Cmbl, Mrpl17, Tat, Rpl39, Sdf2l1, Sc5d, Fmo1, Pecr, Arf5, Marchf6, Vps29, HSD3B, Psma6, Nipsnap3a, Ahcy, Ccl6, Mrps12, Ube2z, Dmac1,
C4bpa, Serpind1, Pck1, Pfdn1, R3hdm2, Pfdn5, Lage3, Acsl4, Timm13, Ackr2, Bsg, Pmvk, Mrps7, Cmpk1, Ivd, Gstt3, HIST1H4B, Dmgdh, Rps20, Clec4f, Slc7a9, Ppp2r1b, Iah1, S100b, Alad,
Msmo1, Serpina3c, Cyp2c6, Abtb2, Rnf114, Sephs2, Puf60, Tmem50a, Zfhx4, Ttc1, Gsta2, Shmt2, Prodh1, Id3, Tmem176a, Glyatl2, Crem, Psma1, Rbis, Ndufs7, Tmem14c, Fmo5, C18h18orf32, Apoa2, Clk4,
Pole4, Pcsk1n, Nipsnap1, Zfp189, Khk

Down-regulated or lower (295):
Rps19, Ip6k1, Hibadh, Sult1a1, Atp5mc2, Pitpnb, Tln1, Selenop, G6pc1, Mrpl27, Mal2, Osgin1, Ppp1r3c, Peli1, Ppcs, Hsd17b2, Aadat, Calm2, Slco2b1, Id2, Pyroxd2, Sod1, Napa, Cyp2e1, Rpl6,
Oaf, Pttg1ip, Apoe, Nlrp6, Kdelr1, Aqp5, Akr1c14, Eci3, F5, Rpl23, Ldhal1, Stard10, Upb1, Xpo7, Vps25, Smap2, Rpl32, Swi5, Tcp1, Rps3a, Ugt2b15, Tln2, Psmc2, Hrg, Plbd2,
Ybx1, Lcat, Slc27a2, Gsr, Xylb, Tmem183a, G0s2, RGD1565157, Srd5a1, Rnf130, Fahd2a, Tmed2, Acsl1, Rpsa, Cyp2f4, Hspa5, Mrpl18, Uqcrh, Bri3, Cyp1a2, Prdx1, Slc25a10, Atp5po, Aldh3a2, Cdv3l1,
Gdf15, Rbm8a, Mxd4, Scarb1, Fads2, Tgoln2, Fgb, C17h6orf62-ps1, Nit2, Ftcd, Acads, Ccdc47, Snrpel1, Rpl29, Serping1, Mst1, Retsat, Ankrd13c, Amfr, Azgp1, Akap4, Rpl10a, Chpt1, Fcgrt, Fmo3,
Eif5b-ps1, Apoa1, C4bpb, Pgam1, Mtss1, Smpd1, Stmn1, Ppif, Ctsh, Use1, Rnf10, Agt, Kdelr2, Slc10a1, Fads1, Derl1, Son, Prkd3, C3, Reep6, Fh, C7h8orf82, Dhrs3, Cpb2, Cltc,
Fasn, Hacd2, Fam162a, Atp5f1a, Uso1, Dgat2, Tm4sf4, Pcbp1, Zfp36l1, Urah, Abcc6, Rps6, Ang, Hmgb1, Adh1c, Fst, Fah, Hp, Arg1, Fbp1, Snrnp25, Lrpprc, Ndufb8, Myh9, Naxd,
Eif3h, Ldha, Ptpn11, Itih3, Cfi, Prph, Marveld1, Ndfip1, P4hb, Cox7b, Syvn1, Acox1, Adtrp, Sdhb, Gclc, Slco1a1, Bnip3l, Arhgef28, Cnot10, Park7, Cox5a, Pon1, SULT1C1, Wbp1l, Tm9sf2,
Psmg1, Clta, Bach1, Nme2, Enpp3, Cp, Glul, Ndufv2, Aldh6a1, Furin, Atp5mf, Anapc11, Hypk, Sypl1, Tpt1, Cyp4f6, RGD1309362, Selenoh, Ece1, Sparc, Rida, CES5, Sult2a1, Alas2, Serpina3m,
Ybx3, Slc22a7, Mrpl30, Tmed9, Perp, Rack1, Gnpnat1, Mrps18b, Reln, Fam120a, Avpr1a, Ndufb5, Creld2, Hmgn1, Spcs3, Rnaset2, Eef2, Gamt, Rpl10, Gk, Acly, Rab5if, Acadl, Fbxw5, Pxmp2,
Ndufb7, Adora3, Pgcka1, Canx, Hsd17b10, Eef1b2, Pah, Tmem150a, Rrp7a, Hadh, Rps17, Atp5mc3, Rpl35a, Prodh2, As3mt, Ndufs2, Asgr1, Pc, Tmem205, Ndufb10, Pon2, Cyp3a23-3a1, Tspan31, Psma5, Fabp1,
Kank1, Ostf1, Insig2, Kcna2, Ndufa3, Ebp, Rps5, Fetub, Slc25a25, Pdia4, Rnase4, Rcl1, Psmb4, Sqor, Jade1, Gstm1, Gsta3, Trappc2l, Ugp2, Os9, Zc3h15-ps3, Pacc1, Pts, Uox, Tnfaip1, Otc,
Mtarc2, Luc7l2, Rps15, Slc25a3, Atp5f1c, Man1a1, Nop10, Echs1, Etfb, Sptbn1, Hnrnpm, Rps8, Pdia3, Lipc, Pgap6, Vtn, Dstn, Lgals8, Psmb3

Gene list: Famciclovir-112 mg/kg in Saline-Rat-Liver-1d
